CPC009 HCC515 6H-BRD-K97534490-10.0
Homo sapiens, Enrichr library LINCS L1000 Chem Pert

Set type: genes differentially expressed after treatment with a drug or compound
Resource: https://clue.io/

Up-regulated or higher (51):
- AAK1 (AP2 associated kinase 1)
- AGK (acylglycerol kinase)
- AGO2 (argonaute RISC catalytic component 2)
- ALX3 (ALX homeobox 3)
- APEH (acylaminoacyl-peptide hydrolase)
- APOE (apolipoprotein E)
- AQP1 (aquaporin 1 (Colton blood group))
- ARL6IP4 (ARF like GTPase 6 interacting protein 4)
- ATP2B2 (ATPase plasma membrane Ca2+ transporting 2)
- ATP2C1 (ATPase secretory pathway Ca2+ transporting 1)
- BCKDK (branched chain keto acid dehydrogenase kinase)
- BHLHE40 (basic helix-loop-helix family member e40)
- CD55 (CD55 molecule (Cromer blood group))
- CDC40 (cell division cycle 40)
- CDKN2A (cyclin dependent kinase inhibitor 2A)
- CEP76 (centrosomal protein 76)
- CLDN7 (claudin 7)
- CRIM1 (cysteine rich transmembrane BMP regulator 1)
- DKK3 (dickkopf Wnt signaling pathway inhibitor 3)
- DLGAP4 (DLG associated protein 4)
- DNAH3 (dynein axonemal heavy chain 3)
- EHD1 (EH domain containing 1)
- EID1 (EP300 interacting inhibitor of differentiation 1)
- EXT1 (exostosin glycosyltransferase 1)
- FBLN2 (fibulin 2)
- FUBP1 (far upstream element binding protein 1)
- GPR65 (G protein-coupled receptor 65)
- GPRASP3 (G protein-coupled receptor associated sorting protein family member 3)
- GUCY1B1 (guanylate cyclase 1 soluble subunit beta 1)
- GUCY1B2 (guanylate cyclase 1 soluble subunit beta 2 (pseudogene))
- GUF1 (GTP binding elongation factor GUF1)
- HUS1 (HUS1 checkpoint clamp component)
- INF2 (inverted formin 2)
- ISYNA1 (inositol-3-phosphate synthase 1)
- ITGA2B (integrin subunit alpha 2b)
- JPT2 (Jupiter microtubule associated homolog 2)
- KLHL21 (kelch like family member 21)
- LGALS8 (galectin 8)
- LYRM1 (LYR motif containing 1)
- MFNG (MFNG O-fucosylpeptide 3-beta-N-acetylglucosaminyltransferase)
- NPR2 (natriuretic peptide receptor 2)
- NPRL3 (NPR3 like, GATOR1 complex subunit)
- PHKB (phosphorylase kinase regulatory subunit beta)
- PPIB (peptidylprolyl isomerase B)
- PTPRJ (protein tyrosine phosphatase receptor type J)
- SLC25A46 (solute carrier family 25 member 46)
- SPEN (spen family transcriptional repressor)
- TARBP1 (tRNA guanosine 2 -O-methyltransferase TARBP1)
- UTP25 (UTP25 small subunit processome component)
- XK (X-linked Kx blood group antigen, Kell and VPS13A binding protein)
- ZNF148 (zinc finger protein 148)

Down-regulated or lower (17):
- ABCE1 (ATP binding cassette subfamily E member 1)
- ARHGAP25 (Rho GTPase activating protein 25)
- ARHGEF2 (Rho/Rac guanine nucleotide exchange factor 2)
- BGN (biglycan)
- EHBP1 (EH domain binding protein 1)
- GINS2 (GINS complex subunit 2)
- IDUA (alpha-L-iduronidase)
- KRT31 (keratin 31)
- KRT5 (keratin 5)
- L1CAM (L1 cell adhesion molecule)
- MGRN1 (mahogunin ring finger 1)
- NR4A2 (nuclear receptor subfamily 4 group A member 2)
- OPRM1 (opioid receptor mu 1)
- OR10J1 (olfactory receptor family 10 subfamily J member 1)
- RREB1 (ras responsive element binding protein 1)
- TAPBPL (TAP binding protein like)
- TMT1A (thiol methyltransferase 1A)
